Organism: Homo sapiens
Source: Enrichr library LINCS L1000 Chem Pert
Set type: genes differentially expressed after treatment with a drug or compound
Resource: https://clue.io/

Up-regulated or higher (146):
AHNAK2, ALDH1A3, AMOTL2, ANXA3, ARHGAP29, ASNS, ATF3, ATF4, AXL, BTG3, BTN3A2, CAPN2, CARS1, CAVIN1, CCDC85B, CCL2, CCL5, CCN1, CCNB1IP1, CCND1, CD44, CDH13, CEBPG, CFLAR, COL9A3,
CREB3L2, CSGALNACT2, CTH, CTSG, CXCL2, CXCL8, DDIT3, DDX3Y, DDX42, EFEMP1, EGFR, EIF1AY, EPAS1, EPHA2, F3, FADS3, FBN1, FHL2, FLNB, FOSB, FOSL1, FOSL2, GABPB1, GADD45A, GADD45B,
GARS1, GFPT1, GRB10, HBEGF, HERPUD1, HLA-A, HLA-B, HLA-C, HLA-DQA1, HSPA13, IFRD1, IGFBP7, INPP1, JAG1, JUN, KDM5D, KLF4, KLF6, KLF9, KRT18, LARP6, LOC100499177, LOXL2, LYZ, MAFF,
MAP1B, MCAM, MOCOS, MPO, MSMB, MT1E, MYC, NFIL3, NFKBIA, NFKBIB, NUCB2, NUPR1, ODC1, OPTN, PDGFA, PDGFC, PHGDH, PMAIP1, PODXL, PPP1R15A, PRDX2, PRKAG2, PRNP, PSAT1, PSMB8,
PTPRN2, PTX3, PXDC1, PXN, PYCR1, RAB32, RAMP1, RBKS, RELB, RGCC, RIOK3, RIPK2, RNF114, RRAS2, S100A14, S100A2, S100P, SAMD4A, SARS1, SEPTIN2, SERPINA3, SERPINB2, SERPINE1, SERPINE2, SHMT2,
SIK1, SLC39A14, SLC3A2, SNHG32, SRPX, STC2, SUCLG2, TAF1D, TFF1, TGFBI, TNFRSF10B, TNFRSF12A, TNIP1, TRIB3, TSC22D3, TUBB2A, TUFT1, UPP1, VAT1, XBP1, ZC3H15

Down-regulated or lower (100):
NTS, HOXC6, PPM1B, CP, COL1A1, PNISR, LBR, FZD7, TMPO, DBI, CTSZ, NRCAM, NRIP1, UBR7, TSPYL5, MYB, MCM10, FAM13A, FASTKD5, GABRE, HSD17B11, PSENEN, H2AZ2, MARCKSL1, ASPM,
AURKA, LPAR6, SLPI, FGFR4, PRKAR2B, RPA3, HMGN3, XIST, CCNA2, DNAJA1, KIF20A, CCND3, MKI67, MCM5, POLE2, MAN1A1, SMC1A, GINS1, CDK1, TSPAN13, PCP4, BUB1, KLHDC3, VAV3, RARRES1,
RUBCNL, CHI3L1, RFC3, BIRC5, CCNB1, SERPING1, GINS2, CEMIP2, SORL1, ATAD2, SSBP2, DLGAP5, HSPA2, WFDC2, MTUS1, CXCL5, HSPA1A, CKAP2, SNAP25, TMX4, STMN1, NDC80, SERINC5, TARDBP, NEK2,
DEPTOR, LIG1, KIF14, RRM2, COL1A2, GAS1, PTGS2, DICER1, MARCHF6, LMNB1, GTSE1, CYBA, LEF1, MEGF9, ASF1B, KIF11, CDC25A, CCNF, EMP2, ALOX5, TRIP13, TBC1D4, HMGCS1, DTL, CALM3

Gene list: LJP006 A549 24H-sorafenib-10
